Organism: Homo sapiens
Source: Harmonizome dataset CMAP Signatures of Differentially Expressed Genes for Small Molecules
Set type: small molecule perturbation
Association: gene-small molecule associations by differential expression of gene following small molecule perturbation
Measurement: gene expression by microarray

Increased expression (97):
IAPP LIPE EDA MAPK8IP1 ICAM4 ANGPT4 AHSG LOC100131532 ZCCHC14 PDPN GZMK CLMN SERPINB3 CFAP46 ARTN HOOK1 ZXDB CNGB3 TPSAB1 MRAS FBXO22 FGB PYY IMPG2 NCAM1
FGFR1 ANKRD1 NFKB2 CACNA2D1 RBBP4 DDX3Y KRT83 TGM4 APOBR FAM163A INTS15 CCL21 PAOX MMP11 ZNF214 MAP2K7 ING2 DSC2 CASP1 EZH1 EPB42 TASL KCTD14 PDGFA CHN2
PITX1 CD79B HOXD1 COBLL1 CDC14B KIF21B CDX1 FAM30A LST1 ACRV1 LENEP SPANXC TESPA1 GSTA1 SLC7A8 LRP2 ELL TTN SUSD4 DENND1C SEZ6L PCDHGA11 RAG2 ONECUT2 GPR135
CYP3A43 DOCK9 DCX ZNF507 ABCC3 CACYBP NIPAL2 LOC100286895 MORN1 PLXNC1 FBRS BCL3 VIPR2 PPP1R1A OAS1 SPTB SAYSD1 CCL13 SYDE1 NR1H4 SBNO1 TBX1

Decreased expression (99):
ABHD17B ABHD8 ACIN1 ADCY6 ADGRG6 ALPK1 ARHGAP10 ASPSCR1 ATF7IP2 BRAF BRIP1 CCDC85C CD68 CD79A CEP112 CEP131 CEP85 CHD8 CHM CHMP6 CLDN1 CLDND1 CLUHP3 CNTLN CPAP
CWF19L1 DIXDC1 EML4 EN1 EVPL EYA4 FA2H FANCE FCGRT FHOD1 FMO4 FUZ FZD8 GABBR1 GLS2 GNB1L GPR39 GTF3C5 HDAC5 HDAC7 HELZ HOXA1 HSD17B14 IL6 IPO8
KDM8 KIFAP3 KLF3 KMT5A LCP1 LHFPL2 LIG4 LRP3 LYPLA2P1 MFSD12 MX1 NCS1 NFKBIL1 NRBP1 OLFML2A OPA3 PAIP2B PALMD PARP3 PGAP6 PLEKHO1 PRSS8 RAB5B RBM38 RIBC2
RPP25 RPRD2 SCAMP5 SCN1B SENP2 SERTAD3 SLC35F6 SRD5A3 STK16 TCTN2 THRAP3 TMEM120B TNRC6B TPRA1 TRIM25 TRIM45 TSKU TXLNG UNC119 USP5 WDR76 ZBTB39 ZFP30 ZNF254

Gene set: alfuzosin-4644
